Organism: Homo sapiens
Source: Enrichr library LINCS L1000 Chem Pert
Set type: genes differentially expressed after treatment with a drug or compound
Resource: https://clue.io/

Up-regulated or higher (41):
ADIRF, CAST, CD9, CKB, CRIP1, CXADR, CXCL8, ECM1, EMP1, FGFR2, FHL1, GJA1, GRIA2, GSTP1, GSTT1, H1-2, ID1, IFI27, IGFBP7, IGL, IL1B, KIAA0485, KRT13, LGR5, MAFF,
MCAM, NEBL, NEDD9, PALLD, PIR, POLG2, SERPINB1, SOCS2, SPRY2, STK26, SYBU, TGFBI, TRIM2, TSPAN13, VEGFA, YTHDF1

Down-regulated or lower (35):
MARCKS, CHI3L1, BAX, GOLT1B, KIF20A, DKK1, AZGP1, KRAS, OXTR, BMP4, BEX3, SNX7, DAPK1, MTDH, FNBP1, CCL18, GNAQ, LMO4, SFRP1, GLUL, PLK1, CXCL12, FST, JUN, HSD17B2,
GSE1, TEX10, KRT23, RGS10, PLXNC1, ITGBL1, HOXC6, CLEC2B, PSRC1, FCER1A

Gene set: LJP008 PC3 24H-olaparib-10
